RETSAT
Homo sapiens, Harmonizome dataset LINCS L1000 CMAP CRISPR Knockout Consensus Signatures

retinol saturase (all-trans-retinol 13,14-reductase).  (NCBI Entrez Gene Database, 54884)

Link: https://ncbi.nlm.nih.gov/gene/54884
Set type: gene perturbation
Association: gene-gene associations by differential expression of gene A following perturbation of gene B
Measurement: gene expression by L1000 assay

Increased expression (250):
BEX1, TM4SF1, S100A8, KYNU, HOPX, ADGRG2, KRT7, ATF3, DYNLL1, LGALS13, BST2, CASP10, GNAS, CXCL14, MCOLN1, S100A12, ALB, TUBB2A, SIK1, CADM1, PROM1, POLR2D, SPINK2, TMEM45A, GABRP,
APOB, FGG, SASH1, PIP5K1B, ALDH1A1, NID1, TLCD3A, TICAM1, CLDN4, SLC6A14, NPY1R, PDLIM2, GPC3, DHDDS, TUBA4A, TUBB2B, SLPI, PERP, MYO6, CLDN1, PPL, NRN1, INAVA, ID1, TFPI2,
MET, ZNF512B, SLC7A5, MGLL, GLDC, SORBS2, ANGPT1, SNCA, LYPD1, NPTX2, MFGE8, PCSK1N, ACTN4, DKK1, F3, ZBTB16, SNAP25, APOA2, CITED2, PLS3, NEDD9, PEG3, MMP7, PON2, CRYAB,
CXADR, ALDH2, ABHD6, AZGP1, YME1L1, ABHD4, LIMCH1, IGFBP1, FLRT3, HBD, ANXA4, AHSG, ZMYND8, VTCN1, MAP2K2, SOX10, ITPR3, GPNMB, KAZN, NAV2, CD300A, PDZK1IP1, ASNS, FGFR1, BTG1,
KRT18, FGA, RND3, ORM1, FEZ1, CHST12, RBPMS, SLC1A1, TMED9, PXDC1, PTP4A1, MRPL28, BRINP1, PRR7, CRISP3, CD55, QPCT, ASPN, HGS, FAM30A, EIF5A, ADGRG6, KIF5B, MTA1, WWP2,
PSAT1, SCGN, CLTA, FUS, ICAM2, PTCH1, UBE2S, DGKZ, ENPP1, C4BPA, EPS8L2, CCDC85B, TALDO1, TSPO, SLC38A1, CES1, NDRG4, WEE1, ATP6V0A1, RTL8C, RAP2A, PLBD1, SAA4, PIN1, SCPEP1,
TCEAL9, HLA-DQA1, ZDHHC11, CHAC1, PLIN2, IDO1, KDSR, TNPO2, ETFB, AFP, AKR1C2, SELL, CRHBP, SV2A, CDC34, VPS37B, CP, IFIT3, TSPAN13, AMOTL2, SEC14L1, PHACTR2, HSD17B2, SV2B, RETREG3,
CD82, SLC26A2, PON3, PELI1, LMNA, KANK1, CCN2, NPTXR, PGLS, LUM, AKR1C1, CLDN5, HNRNPA0, ZSCAN18, STEAP3, SFXN3, MB, GNG11, RANGAP1, GCNT3, RIPK4, BGN, PIEZO1, INA, SCAMP5,
KRT19, KCNS3, FKBP1B, H2AC6, EFHD1, HMGA1, ELF5, ACP2, TES, FBLN2, DNASE1L3, PLK1, RALYL, FGFR3, S100A9, ZNF580, VARS1, CHST3, HSPB1, ITIH2, BRD4, NMNAT2, TTR, FDXR, DYNC1I1,
DUOX2, PAPSS1, GLS, STUB1, MFAP3L, FCN3, CLDN10, KIF13B, PPP2R5E, RRAGD, CALR, APOH, WIPI1, CD70, ATP1A1, VNN1, PGRMC2, TAP1, GNA11, G6PD, LY6E, PPP2CB, DUSP5, CCP110, ADGRF5

Decreased expression (249):
TFF3, NUSAP1, PAK1, IGFBP2, TFF1, SLC4A4, PPP1R13B, MATN2, ALDH1A3, SCUBE2, ACTG2, CA2, EPHB2, AOC1, RELB, HMGCS1, TMEM176B, TNNT1, FCGBP, TPM2, LDB3, DES, ENPP2, DOK5, RGS10,
CLNS1A, IKZF1, THAP12, GATA6, TKTL1, RB1, PCOLCE2, AEBP1, PRAME, MME, AMACR, COLEC12, ACP3, KLK6, KLK11, DEPTOR, PPP3CA, ADIRF, CELSR1, EPHA4, DENND2D, STEAP1, PPARG, SLC2A5, RSF1,
UCP2, CDC42, HSPA2, STC1, NARS2, GALNT12, NIBAN1, LEF1, F13A1, PYGM, PTPRE, MPPED2, CA12, MLPH, SPINT2, LPXN, UVRAG, CX3CR1, FOXF1, MRPL48, IDI1, DCK, MEIS2, RARRES1, PDGFC,
FYB1, LGALS4, VCAM1, ABCG1, SLC16A4, FKBP9, PTHLH, GOLM1, ESRP1, CASP2, CHN2, TMEM176A, CHEK2, GALNT7, LOXL1, SLC12A2, KLK8, GREB1, SLC16A1, SULF1, CNTN1, ACLY, HMGB2, GFPT2, RUBCNL,
TENM4, LRRC17, ARHGAP25, ATAD2, SELE, CREB3L1, LINC00623, ATP5MJ, MSMB, RLN1, MKNK1, MAPKAPK5-AS1, ZNF395, COL6A2, P2RY2, TTN, GALNT3, STK3, CRYBG1, PLXDC1, SEMA6A, NAT1, PLN, KLK10, SEMA3A,
GAB2, CNOT4, SACS, MMP12, CST1, CA3, PELI2, PI3, NDRG1, SAV1, GCA, CNN1, COL16A1, DOP1B, STK10, LRIG1, KCNQ1, POU4F1, FLNC, RCBTB2, MYBPC2, AMDHD2, ITGB4, KCTD3, KLK2,
PLA2G12A, CALB1, ALG8, TSPAN7, S100A2, PLAT, PAAF1, AQP1, CDKN2A, OXA1L, NKX3-1, APOLD1, SERPINF1, BAG2, COL15A1, SERINC5, COQ8A, PDZRN3, PCOLCE, VEGFC, RESF1, USP46, OSR2, PGF, MMP9,
RUNX1, CRABP2, SLA, TCF21, NID2, PLEK2, SPARCL1, ZNF451, COXFA4L2, PRKAG2, CSRP3, CLEC5A, MAOA, ANAPC15, CLK4, IL10RA, AAMDC, RGS5, ASPM, SNCAIP, TREM2, TBX3, DYRK3, ANK2, PTBP3,
MECOM, ACTN2, SMPX, NMU, ALOX5AP, C1QTNF3, PLOD2, GATM, XIC, MTUS1, TOX, NIPSNAP2, ABCC4, PITX1, KIF20A, KLK3, CTBP2, HS3ST3A1, AGTR1, ZNF423, VEGFA, ANGPT2, FOXD1, NDUFA3, WFDC2,
WT1, TMPRSS4, PLA2G2A, GALNT14, TDP1, CD99, HSDL2, PAGE4, IGFBP6, FOSL2, SYNDIG1, ARID4A, E2F2, ZNF107, LSM5, FAM168A, MYL2, CENPE, THSD7A, EGLN3, EMILIN1, CHODL, RBM39, CNIH3
